Organism: Homo sapiens
Source: CM4AI KOLF21J CRISPRi Gene Perturbation Atlas, Harmonizome

Up-regulated genes (215):
GATC, SPMAP2, SMLR1, ADGRG1, PRDM1, ATP2B3, CYP2D6, PF4V1, ZNF492, CCR9, SYTL4, CXCR5, FAM151B, TTC36, GUCA1C, DIS3L2, NIM1K, KCNA1, SPINK4, PIK3C2G, B4GALNT2, FAM240A, RAD21L1, NHLH2, RSPH3,
FGF7, AKR1B15, SETD2, BRD3, PWWP3B, SSX3, PLCD4, SCUBE1, C3orf49, PLA2G2A, ZAR1L, FSCN2, RAB7B, KCNT1, SOST, FABP12, COLEC10, PTCRA, MYL7, SSTR1, LBX2, PPP1R14D, SF3B5, GALNT5, CHRFAM7A,
GRIN1, TYR, ANKRD2, LRRC52, FIMP1, PDK4, LRBA, CDKAL1, CCL5, CFC1, ALDH8A1, SLC22A6, GAL3ST2, GBP3, FZD1, MS4A13, CLNK, TSNAXIP1, ARX, PEAK3, RNF222, PBOV1, DCLK2, ATOH8, PRR20G,
LOC124906892, ZNF831, IL9R, DEPP1, NWD2, AIRE, PDCD1, KTN1, MYO1G, ZNF541, SCARA5, HLCS, SERPINB5, MEOX1, SLC9A4, SRD5A2, BSND, MOS, BSX, DQX1, CLEC1A, FAM180A, KLK15, CSF2RB, FOXL2NB,
UTP6, GPRASP3, LIME1, RNASE6, PPP6R2, PRAM1, TESMIN, TEX19, PPEF2, CCR3, C1orf146, HSH2D, GCNT7, SRGAP3, PAK2, PLIN1, MPIG6B, PAX8, SLC26A4, CSF3R, NDUFB11, FAAH, ALAS2, LOC124900192, ITGB7,
RTN2, OPTC, PLGLB1, SNX8, RPA4, GAD2, GPR75, TTC9B, WAS, OVOL3, PTH1R, H2BC3, AMER3, RASD1, CXCL2, PPP2R5A, MEPE, BSPH1, SLC28A2, KNG1, DDC, REDIC1, MR1, CRACDL, SLC22A9,
FOXJ3, WFDC1, H1-6, PPP1R27, CD8B, FAM167A, NXPE4, EDN1, LCN8, VCX3A, MAPK11, ILRUN, PDZRN4, OR52A5, TRPV6, CAPN13, TIMP2, USP43, IL18R1, NID2, FBXO39, OR7C1, ABHD4, GBX1, ZC3HAV1,
MSX2, LIMS3, NGLY1, KLHL6, FAM135B, PTP4A1, GBP5, MFSD6L, CHRDL2, LYPD5, ZNF843, GUCY1A1, ECM1, BCL2A1, H2BC1, DSG1, S100G, OR2T8, H2BW2, CIMIP3, FRYL, SPINK9, MPO, OASL, NOL3,
TEX29, CCNE2, KCNJ1, NUPR1, LIG1, NRAP, ANKRD60, SULT1E1, PGBDF, C11orf86, MLN, MYF5, CBLN3, ASB4, KLK2

Silenced gene: FGF19
